sirolimus-1080
Homo sapiens, Harmonizome dataset CMAP Signatures of Differentially Expressed Genes for Small Molecules

Set type: small molecule perturbation
Association: gene-small molecule associations by differential expression of gene following small molecule perturbation
Measurement: gene expression by microarray

Increased expression (97):
ABHD4, ABLIM3, ACVR2B, AK2, AMOTL2, ANKRA2, APOD, ARHGDIB, ARIH2, ARMC6, ARRB1, ATP13A2, BNIP3L, C22orf46P, C2CD2L, CACTIN, CALHM2, CBX7, CEP152, CLCN2, CPPED1, CSNK1E, CTNNBIP1, CTNS, DDX54,
DNAL4, FAM174B, FBXL2, FER1L4, FUT6, GNL3LP1, HBP1, HOXC11, HPS4, ID2, IL4R, INPP5K, IRF9, ITGB5, KDM5C, KLHL24, LGALS8, LPIN2, LZTR1, METTL25B, METTL5, MFAP3L, MFSD11, MOSPD3, MR1,
MSH3, MYCL, NAGLU, NEDD9, NEK1, NUP62CL, ORAI3, PCYOX1L, PHC1, PHF8, PHKB, PIP5K1C, PLCG1, PLCH1, POFUT1, PPOX, PRMT2IP, PSEN2, RGS10, SGSM2, SIDT1, SIRT3, SIVA1, SLC11A2, SLC25A37,
SLC9D1, TFAP4, TINF2, TMA16, TNFAIP1, TNFRSF10B, TNRC6B, TOP3A, TTLL1, TXNIP, TXNL4A, TYMS, UBE2W, UBXN6, VSIG10, YLPM1, YY1, ZC3HAV1, ZKSCAN3, ZNF226, ZNF324, ZNF710

Decreased expression (99):
- AARSD1 (alanyl-tRNA synthetase domain containing 1)
- AHCTF1 (AT-hook containing transcription factor 1)
- ALKBH1 (alkB homolog 1, histone H2A dioxygenase)
- ARRB2 (arrestin beta 2)
- ATF4 (activating transcription factor 4)
- AVPI1 (arginine vasopressin induced 1)
- BDH2 (3-hydroxybutyrate dehydrogenase 2)
- BMS1 (BMS1 ribosome biogenesis factor)
- BYSL (bystin like)
- CCDC59 (coiled-coil domain containing 59)
- CCND3 (cyclin D3)
- CDC34 (cell division cycle 34, ubiquitin conjugating enzyme)
- CDC37L1 (cell division cycle 37 like 1, HSP90 cochaperone)
- CEBPG (CCAAT enhancer binding protein gamma)
- CTPS1 (CTP synthase 1)
- CWF19L1 (CWF19 like cell cycle control factor 1)
- DAAM1 (dishevelled associated activator of morphogenesis 1)
- DDA1 (DET1 and DDB1 associated 1)
- DDX31 (DEAD-box helicase 31)
- DENR (density regulated re-initiation and release factor)
- DIP2A (DIP2 acetate--CoA ligase A)
- DNAJC7 (DnaJ heat shock protein family (Hsp40) member C7)
- DYNC1LI1 (dynein cytoplasmic 1 light intermediate chain 1)
- ECHDC1 (ethylmalonyl-CoA decarboxylase 1)
- ECHDC3 (enoyl-CoA hydratase domain containing 3)
- EFHC1 (EF-hand domain containing 1)
- EFNA4 (ephrin A4)
- EGR3 (early growth response 3)
- EIF6 (eukaryotic translation initiation factor 6)
- ERCC3 (ERCC excision repair 3, TFIIH core complex helicase subunit)
- FBXL12 (F-box and leucine rich repeat protein 12)
- GHR (growth hormone receptor)
- GLA (galactosidase alpha)
- GNL2 (G protein nucleolar 2)
- GRWD1 (glutamate rich WD repeat containing 1)
- GTF2F2 (general transcription factor IIF subunit 2)
- GTF2I (general transcription factor IIi)
- HP1BP3 (heterochromatin protein 1 binding protein 3)
- IFRD1 (interferon related developmental regulator 1)
- IGFBP2 (insulin like growth factor binding protein 2)
- IMPA1 (inositol monophosphatase 1)
- IPPK (inositol-pentakisphosphate 2-kinase)
- IRX5 (iroquois homeobox 5)
- KMT5A (lysine methyltransferase 5A)
- KRR1 (KRR1 small subunit processome component)
- LIN37 (lin-37 DREAM MuvB core complex component)
- MAGEF1 (MAGE family member F1)
- MCAT (malonyl-CoA-acyl carrier protein transacylase)
- MEIS3P1 (Meis homeobox 3 pseudogene 1)
- METTL16 (methyltransferase 16, RNA N6-adenosine)
- MINDY3 (MINDY lysine 48 deubiquitinase 3)
- MKNK1 (MAPK interacting serine/threonine kinase 1)
- MRPL17 (mitochondrial ribosomal protein L17)
- MRTO4 (MRT4 homolog, ribosome maturation factor)
- NAA38 (N-alpha-acetyltransferase 38, NatC auxiliary subunit)
- NABP2 (nucleic acid binding protein 2)
- NDUFA7 (NADH:ubiquinone oxidoreductase subunit A7)
- NDUFAF4 (NADH:ubiquinone oxidoreductase complex assembly factor 4)
- NECAP2 (NECAP endocytosis associated 2)
- NEDD4 (NEDD4 E3 ubiquitin protein ligase)
- NIP7 (nucleolar pre-rRNA processing protein NIP7)
- NXN (nucleoredoxin)
- OCEL1 (occludin/ELL domain containing 1)
- P2RX5 (purinergic receptor P2X 5)
- PAF1 (PAF1 component of Paf1/RNA polymerase II complex)
- PDZRN3 (PDZ domain containing ring finger 3)
- PGM1 (phosphoglucomutase 1)
- PUM3 (pumilio RNA binding family member 3)
- PUS1 (pseudouridine synthase 1)
- RABEPK (Rab9 effector protein with kelch motifs)
- RAI14 (retinoic acid induced 14)
- RAPGEF6 (Rap guanine nucleotide exchange factor 6)
- RARS1 (arginyl-tRNA synthetase 1)
- RPS21 (ribosomal protein S21)
- RRS1 (regulator of ribosome synthesis 1)
- SCYL2 (SCY1 like pseudokinase 2)
- SERINC5 (serine incorporator 5)
- SETD6 (SET domain containing 6, protein lysine methyltransferase)
- SIRT7 (sirtuin 7)
- SMNDC1 (survival motor neuron domain containing 1)
- SNAPC1 (small nuclear RNA activating complex polypeptide 1)
- SRRD (SRR1 domain containing)
- STXBP2 (syntaxin binding protein 2)
- SURF2 (surfeit 2)
- TANC2 (tetratricopeptide repeat, ankyrin repeat and coiled-coil containing 2)
- TBP (TATA-box binding protein)
- THAP4 (THAP domain containing 4)
- TIGAR (TP53 induced glycolysis regulatory phosphatase)
- TIMM9 (translocase of inner mitochondrial membrane 9)
- TRNAU1AP (tRNA selenocysteine 1 associated protein 1)
- TXLNG (taxilin gamma)
- UBE2S (ubiquitin conjugating enzyme E2 S)
- USP5 (ubiquitin specific peptidase 5)
- UTP20 (UTP20 small subunit processome component)
- UTP6 (UTP6 small subunit processome component)
- WDR44 (WD repeat domain 44)
- WDR47 (WD repeat domain 47)
- YRDC (yrdC N6-threonylcarbamoyltransferase domain containing)
- ZNF394 (zinc finger protein 394)
